Gene list: FDXR
Species: Homo sapiens
Database: Harmonizome dataset CM4AI KOLF21J CRISPRi Gene Perturbation Atlas
Description: ferredoxin reductase. This gene encodes a mitochondrial flavoprotein that initiates electron transport for cytochromes P450 receiving electrons from NADPH. Multiple alternatively spliced transcript variants have been found for this gene. [provided by RefSeq, Apr 2012] (NCBI Entrez Gene Database, 2232)
Set type: gene perturbation
Association: gene-gene perturbation associations by differential expression of gene A following perturbation of gene B
Measurement: gene expression by RNA-seq

Increased expression (246):
VWA5B2, CLEC19A, CLSTN2, CORT, HBA1, PTH2, LYVE1, CSMD3, SIGLEC9, OPRL1, NEU4, SFXN2, SIRPB1, PEAR1, OSGIN1, SLC26A7, SLC26A3, RXFP4, RXFP2, ACTG2, KNG1, NXPH3, MUC1, ATG9B, CELA3A,
NDST4, C19orf67, BRINP3, LGR5, HYPK, IL2RB, CORO6, PRDM16, PTGS1, KISS1R, MYL3, IL18R1, NWD2, SPAG6, S100A7, PMEL, CD68, GCKR, CXCL2, SFTPD, B3GALT2, CACNG1, LRRC10B, LCN12, KCNIP2,
SLC28A2, ZNF324, ZNF324B, ZNF804B, SAXO4, LMNTD1, KLB, IFIT1B, RPL28, PROZ, TMEM40, ASB5, DOK2, RAB36, VSIG2, PARVG, APOBEC3H, KRT86, HEY1, LOC122526780, LY6L, IQCN, H4C13, CCDC163, TRARG1,
SMIM38, CPHXL2, FAM237B, ELFN2, UNC93A, SDR16C5, MS4A3, TMEM229A, LOC124906892, FPR1, FER1L6, CFHR3, SIX3, SIX6, SLC6A18, STKLD1, FGF20, SLC6A1, CFAP99, LCAT, EDAR, DYNAP, PNPLA7, DDTL, LECT2,
SH3TC2, RSPH14, CXCL14, TMEM235, NR1I3, AGT, CHRD, FAM167A, LOC102724877, GABRD, ERICH6B, F2RL2, PAGE4, IL36R, MAB21L3, SNX31, ENTPD3, PCDHGA7, CRHR1, DPRX, TNN, CST1, DES, IL17REL, ATP6V0A4,
ABCG8, MRLN, F10, ZNF707, GP2, CDC20B, FOXE1, EVPLL, KCNA3, ADCY4, ARHGAP40, PCSK1, CLEC18B, TTC29, EIF4E1B, UPK1A, RAD9B, TCAP, AOAH, GPR61, TEKT1, SFRP4, KLK6, CFAP47, TPPP2,
PLD6, KIFC2, SYNGR4, TP63, CFB, KIF4B, DCST2, TSKS, LOXL4, ZNF648, IL17D, IFNE, BPIFC, OXER1, SLX1A, ZPLD1, CEACAM20, PPP1R3C, MS4A12, ADAM29, KCTD4, PSD2, GALNT15, NKPD1, RNASE9,
HRG, ZXDA, PANO1, TIE1, SOST, TMIGD3, TRAM1L1, RHOJ, SP100, PSORS1C2, RUFY4, CHTF8, CHD7, SLC29A3, FANCD2OS, ADAMTS5, C1orf167, TNS1-AS1, HS3ST5, GRHL2, MYLK4, DPH1, SMPD2, ADAMTS8, LRMDA,
TMC8, PARP15, GRB14, LRP1B, PPP1R16B, SNAPC1, SYT6, FRMD4A, ADAM12, CNDP1, FUCA2, SBF1, MYZAP, MUC19, GRM5, ITGB5, NPC2, KALRN, ZIC3, QTRT1, P4HA2, ALDH5A1, FAM110C, PIGX, ENO4,
PLCG2, GALNT8, ABHD4, PLA2R1, COPE, SOAT1, PDSS2, LRRFIP2, POLR2L, EFCAB12, ZNF622, AARS2, HINT2, B2M, ARHGAP8, ZNF512B, AHNAK, PCNX1, RBBP8, COQ8B, ADAM19

Decreased expression (102):
- RGS17 (regulator of G protein signaling 17)
- DOHH (deoxyhypusine hydroxylase)
- SET (SET nuclear proto-oncogene)
- AKR1E2 (aldo-keto reductase family 1 member E2)
- LYSMD2 (LysM domain containing 2)
- MAZ (MYC associated zinc finger protein)
- POU2AF3 (POU class 2 homeobox associating factor 3)
- ZC3H18 (zinc finger CCCH-type containing 18)
- KCNJ14 (potassium inwardly rectifying channel subfamily J member 14)
- WDR72 (WD repeat domain 72)
- WDR1 (WD repeat domain 1)
- SPRY3 (sprouty RTK signaling antagonist 3)
- CENATAC (centrosomal AT-AC splicing factor)
- BHMT (betaine--homocysteine S-methyltransferase)
- RAB19 (RAB19, member RAS oncogene family)
- HNRNPA0 (heterogeneous nuclear ribonucleoprotein A0)
- DAAM1 (dishevelled associated activator of morphogenesis 1)
- CFAP70 (cilia and flagella associated protein 70)
- ASB16 (ankyrin repeat and SOCS box containing 16)
- BMP8A (bone morphogenetic protein 8a)
- CFAP221 (cilia and flagella associated protein 221)
- ZMYND12 (zinc finger MYND-type containing 12)
- RPS6KL1 (ribosomal protein S6 kinase like 1)
- CHL1 (cell adhesion molecule L1 like)
- AKR1C2 (aldo-keto reductase family 1 member C2)
- GABRG1 (gamma-aminobutyric acid type A receptor subunit gamma1)
- CHP2 (calcineurin like EF-hand protein 2)
- SLC5A11 (solute carrier family 5 member 11)
- ADGB (androglobin)
- SGCZ (sarcoglycan zeta)
- VEGFC (vascular endothelial growth factor C)
- ZNF563 (zinc finger protein 563)
- ACE (angiotensin I converting enzyme)
- CNR1 (cannabinoid receptor 1)
- PCSK2 (proprotein convertase subtilisin/kexin type 2)
- CHCHD10 (coiled-coil-helix-coiled-coil-helix domain containing 10)
- TFF3 (trefoil factor 3)
- CD52 (CD52 molecule)
- NR1I2 (nuclear receptor subfamily 1 group I member 2)
- RTRAF (RNA transcription, translation and transport factor)
- SPDYE18 (speedy/RINGO cell cycle regulator family member E18)
- FPR3 (formyl peptide receptor 3)
- LBHD1 (LBH domain containing 1)
- SMKR1 (small lysine rich protein 1)
- SOWAHD (sosondowah ankyrin repeat domain family member D)
- VCAN (versican)
- LAPTM4B (lysosomal protein transmembrane 4 beta)
- ZFP41 (ZFP41 zinc finger protein)
- MRPS23 (mitochondrial ribosomal protein S23)
- SYT11 (synaptotagmin 11)
- PSMD10 (proteasome 26S subunit, non-ATPase 10)
- TMED7 (transmembrane p24 trafficking protein 7)
- MVK (mevalonate kinase)
- TMEM198 (transmembrane protein 198)
- ARPC1B (actin related protein 2/3 complex subunit 1B)
- ENOPH1 (enolase-phosphatase 1)
- KDELR2 (KDEL endoplasmic reticulum protein retention receptor 2)
- RUBCNL (rubicon like autophagy enhancer)
- SNRPG (small nuclear ribonucleoprotein polypeptide G)
- COPS7A (COP9 signalosome subunit 7A)
- ARSD (arylsulfatase D)
- ZNF184 (zinc finger protein 184)
- C5orf63 (chromosome 5 open reading frame 63)
- IL17RC (interleukin 17 receptor C)
- MCMDC2 (minichromosome maintenance domain containing 2)
- TAF12 (TATA-box binding protein associated factor 12)
- MRPL44 (mitochondrial ribosomal protein L44)
- MED8 (mediator complex subunit 8)
- YWHAZ (tyrosine 3-monooxygenase/tryptophan 5-monooxygenase activation protein zeta)
- DNAJC18 (DnaJ heat shock protein family (Hsp40) member C18)
- COX19 (cytochrome c oxidase assembly factor COX19)
- TBC1D8 (TBC1 domain family member 8)
- HDDC3 (HD domain containing 3)
- NUCLEOLIN (nucleolin multifunctional protein)
- AARD (alanine and arginine rich domain containing protein)
- NAGA (alpha-N-acetylgalactosaminidase)
- PKD2L2 (polycystin 2 like 2, transient receptor potential cation channel)
- TM6SF1 (transmembrane 6 superfamily member 1)
- TMEM131 (transmembrane protein 131)
- PSMB4 (proteasome 20S subunit beta 4)
- ADCK2 (aarF domain containing kinase 2)
- H2BC9 (H2B clustered histone 9)
- DCUN1D1 (defective in cullin neddylation 1 domain containing 1)
- FDXR (ferredoxin reductase)
- DLGAP1 (DLG associated protein 1)
- MOB1A (MOB kinase activator 1A)
- HPS4 (HPS4 biogenesis of lysosomal organelles complex 3 subunit 2)
- ZPR1 (ZPR1 zinc finger)
- PSMD2 (proteasome 26S subunit ubiquitin receptor, non-ATPase 2)
- SORT1 (sortilin 1)
- TGOLN2 (trans-golgi network protein 2)
- HECW1 (HECT, C2 and WW domain containing E3 ubiquitin protein ligase 1)
- CORO1A (coronin 1A)
- RAD51 (RAD51 recombinase)
- H2AJ (H2A.J histone)
- PTGES3 (prostaglandin E synthase 3)
- GINS2 (GINS complex subunit 2)
- PITPNM1 (phosphatidylinositol transfer protein membrane associated 1)
- KCNS3 (potassium voltage-gated channel modifier subfamily S member 3)
- GPAT4 (glycerol-3-phosphate acyltransferase 4)
- RNMT (RNA guanine-7 methyltransferase)
- AS3MT (arsenite methyltransferase)
